Gene list: A549 ANDARINE 10UM 24H
Species: Homo sapiens
Database: Enrichr library Sciplex Drug Perturbation Signatures 2025
Set type: genes differentially expressed after treatment with a drug or compound
Resource: https://jaspar.elixir.no/

Up-regulated or higher (498):
AARS1, ABCC2, ABHD2, ABI2, ABTB3, ACACA, ACLY, ACTG1, ACTN4, ADAM10, AFF1, AGR2, AHCY, AK1, AKR1B10, AKR1C2, AKR1C3, ALDH1A1, ALDH3A1, ALDH3B1, ALG3, AMMECR1, ANKS1B, ANXA2, AP1G1,
APRT, AQP3, AREG, ARHGAP32, ARHGEF12, ARPC2, ASAP1, ASB7, ASF1B, ASH1L, ASPH, ASPM, ATP5F1E, ATXN7L1, B4GALT5, BASP1, BAZ2B, BCAP31, BICD1, BIRC5, BLMH, BLTP1, BMAL2, BMPR1A, BNC2,
BPTF, BSG, BTBD2, BUD23, CACNA2D1, CADM1, CALR, CANT1, CANX, CAPN2, CBR1, CBX1, CBX5, CCDC14, CCDC57, CCND1, CCNF, CCNI, CCT3, CD109, CD151, CEMIP2, CENPE, CENPF, CEP128,
CEP350, CERT1, CHMP4B, CHORDC1, CKAP4, CKAP5, CLASP1, CLIP1, CLOCK, CLPTM1, CLTC, CMBL, CMC2, CNN2, CNTLN, COL5A2, COMMD10, COPB1, COPB2, COPS3, CORO1B, COX4I1, COX6A1, COXFA4, CPNE8,
CPSF2, CRTC1, CTDSPL2, CTNNA1, CTSD, CYBC1, CYRIB, DCAF7, DCLRE1C, DCUN1D4, DDOST, DENR, DHX15, DHX37, DNAJC3, DNAJC5, DNAJC9, DPH5, DST, DYNC2H1, EBF1, ECE1, ECT2, EDEM3, EEF1B2,
EEF2, EIF2AK4, EIF3B, EIF4E, EIF4G2, EIF5AL1, ELF2, ELOF1, ENO1, EPAS1, EPB41L4A, EPN2, EREG, ESR1, EXOC6, FADS2, FAF1, FAM120C, FAM168A, FAM193A, FAT1, FAU, FBXL2, FBXO11, FDPS,
FER, FGD4, FGD6, FKBP3, FLNA, FLNB, FN1, FRK, FRMD8, FSTL3, FTH1, FTL, GABARAP, GALNT1, GALNT18, GAPDH, GATAD2B, GCN1, GLDC, GLIS3, GMEB1, GNB1, GOLGA1, GPATCH4, GPC1,
GPD2, GPX2, GSR, GUSB, H1-10, HACD3, HECTD1, HMGA2, HMGCR, HP1BP3, HSD17B11, HSP90AA1, HSP90AB1, HSP90B1, HSPA1A, HSPBP1, HSPH1, HUWE1, IDE, IGF1R, IGF2BP1, IGF2R, IKBIP, INO80, INO80D,
INPP4B, INTS3, IPO9, IQCB1, IQGAP2, ITGB1, JPT1, KCNQ5, KHDC4, KIAA0319L, KIAA1328, KIAA1671, KIF2A, KPNB1, KRT18, KRT19, KRT4, KRT7, KRT8, KRT81, KTN1, LAMB1, LARP1, LASP1, LCOR,
LDAH, LHFPL2, LIMS1, LIN54, LMF2, LMNB1, LMNB2, LONP2, LPAR1, LPP, LRP10, LRPAP1, LRPPRC, LRRK1, LTN1, MAML3, MAP3K13, MAP3K20, MAP3K4, MAP4K5, MAPK1, MAPKAP1, MASTL, MCM10, MCM8,
MDH2, MDM4, MEA1, MEGF9, MGST1, MIB1, MIS18BP1, MKI67, MKRN1, MLEC, MOSMO, MPHOSPH9, MRPL13, MRTFA, MTG2, MYCBP2, MYEOV, MYH9, MYL6, MYO5A, MYO5C, NACA, NAMPT, NARS2, NBPF11,
NCAPD2, NCKAP1, NEBL, NEDD4L, NFIA, NFIB, NFU1, NHS, NIN, NOL10, NOLC1, NOTCH3, NPDC1, NR1H2, NRCAM, NRIP1, NUCB1, NUCKS1, NUF2, NUMB, NUP107, NUP58, OAZ1, OGA, OGFOD1,
OS9, OSGIN1, OTULIN, P2RY6, PA2G4, PACSIN2, PAFAH1B1, PBX3, PCDH9, PCDHB16, PCSK7, PDE4B, PDIA6, PDZD8, PELP1, PFN1, PHACTR2, PHGDH, PIAS1, PIGK, PILRB, PKM, PLCE1, PLK1, PNN,
POLA1, POLG2, POLR2I, POLR2L, POTEF, PPA1, PPP1R10, PPP3CA, PPP4R3B, PRDX5, PRKD2, PROCR, PRR11, PRR14L, PRRC2B, PSD3, PTBP1, PTPN4, PTPRG, PTRH2, PYGB, RAB11FIP3, RALGPS1, RBBP7, RBM14-RBM4,
RBM28, RBM3, RBMS2, RBMX, REEP3, RHOT1, RMP64, RNASE3, RNF114, RNF115, RNF213, RNF216, RNF43, RPL23A, RPL27A, RPL28, RPL37A, RPLP0, RPLP1, RPRD1A, RPS12, RPS13, RPS18, RPS19, RPS2,
RPS27A, RPS29, RPS3, RPS4X, RPS7, RPS8, RPSA, RRBP1, RRP1B, RSL1D1, RTN3, RTRAF, S100A6, SARAF, SCAI, SCARB1, SDC1, SEMA3C, SEPTIN7, SERF2, SFMBT1, SFTPA2, SH3RF2, SIPA1L3, SKIC3,
SLC35F5, SLC38A6, SLC39A11, SLC41A2, SLF2, SMAD3, SMARCA5, SMG5, SMIM44, SMURF2, SNF8, SNRPB, SOCS4, SPCS1, SPTAN1, SPTBN1, SRGAP1, SRGAP2, SRPK2, SRRM2, SSR2, SSR4, STIL, STK24, STRN3,
STT3B, STX16, STX8, SUMF2, SUMO2, SYBU, SYNE2, TAF15, TAGLN2, TANC2, TAX1BP1, TBC1D5, TBL1X, TET3, TGFB1, THAP4, TKT, TLE5, TLN1, TMBIM6, TMCC1, TMEM143, TMEM43, TMEM44, TMPO,
TMSB10, TMSB4X, TMTC3, TNFRSF1A, TNKS2, TOMM20, TOP1, TOP2A, TRIOBP, TRIP12, TTC21B, TUBA1B, TUBB, UBAP2, UBE2G1, UBE3A, UBL4A, UBR5, UGDH, USP53, UTP14A, VCP, VEZT, VIRMA, VOPP1,
VPS41, VPS51, WAPL, WBP11, WDFY1, WDR20, WDR7, WNK1, XIAP, YBX1, YBX3, YEATS2, YWHAB, ZBTB20, ZC3H13, ZC3H4, ZCCHC7, ZFP36L1, ZMYM4, ZNF281, ZNF367, ZNF609, ZRANB2

Down-regulated or lower (500):
FDFT1, EPS8, FAM168B, GAREM1, NPAS2, TPM4, RC3H2, ZNRF3, MLXIP, CDK13, UCK2, MAP4K3, CCDC125, FOCAD, RIN2, SLTM, SREBF1, FCGBP, ARHGAP5, FBXL17, FHIT, TJP1, PLAUR, ST6GAL2, ITGA6,
MAP3K9, USP8, ITPR2, STRN, PLAA, YIPF4, WWC1, KANK1, NDUFAF6, THRB, PIGU, KRIT1, DUSP5, UGGT2, CEP95, GPHN, RPL13A, ARHGAP18, AKT2, HIP1, LRMDA, ARID1B, ENAH, POLR2A, LRRC28,
GRIN2D, SMYD3, DCAKD, PITPNA, RHPN2, BICC1, NECTIN2, CNTNAP3B, PLCH1, IGFBP3, MYADM, RAP1B, SUPT6H, SERINC5, RTN4, SCD, EHBP1, MAP3K2, BMPR1B, ERRFI1, ZZZ3, ARB2A, IMMP2L, GEN1, CEACAM1,
TMEM87A, KIAA1958, EML2, UACA, ARIH1, FUBP1, SEPTIN9, SPIDR, CLIP2, MACROD2, OLA1, ATP1B1, AQR, SLK, USP34, TAOK3, FOSB, TNPO1, FAF2, NCOA1, LAMA5, N4BP2L2, SLC35F3, CNTN1, SKIL,
RIC8B, BTAF1, TESC, METTL15, YWHAQ, RBM6, NBEA, UBE2E1, EPC1, ARHGEF28, DSTN, PDE4D, TACC2, ZDHHC20, PDS5A, SYT1, ABCF1, USP32, ABCC3, PDE8A, PDE7A, SWAP70, KIDINS220, NCOA7, NUP160,
SHLD2, CHST11, TULP3, EXOC6B, EVI5, SNAP25, HIF1A, EVA1C, TM4SF1, BAIAP2L1, PALLD, RPL15, ARL15, SYNRG, CRK, PLD3, ALDH3A2, ATF7IP, CDC42BPA, CNKSR2, AGAP1, CUX1, UBXN4, RAB7A, RLF,
CD55, TGFBI, TMEM41B, NR4A2, TNS3, SH3PXD2B, SLC22A23, PPP6R3, MAP1B, METAP2, NOVA1, SMG6, TASP1, PTPRM, TBC1D4, PARP4, EAPP, PM20D1, TFDP2, CCDC91, PLCB4, THSD4, MAP3K14, FANCL, ACACB,
PTPRK, GBE1, PRPF8, NR1D2, ETF1, EIF4G3, UBR2, UBE2R2, IL18, HDAC8, RBM4, UNC13A, FAM219A, OPHN1, GPATCH1, PHF20, USP36, FRS2, ITCH, UEVLD, KMT2A, RPS20, NIPSNAP1, GPCPD1, SLC38A1,
LPGAT1, ALCAM, UBE2H, EXOC4, SMOC1, MTDH, FGA, ROCK2, YME1L1, PTPN12, TMOD3, PON3, LARGE1, VPS54, SINHCAF, JUP, CD44, GOLM2, IARS1, ADNP, AVL9, FGB, SSH1, SERPINA2, SYTL2,
RMND5A, LRRC23, RBM47, NCOR1, PHLPP1, ZNF280D, ATRN, FLVCR1, TRA2A, KIAA0319, CALD1, ERCC1, ABHD3, SHANK2, ITGB4, AMOTL1, SBNO1, VPS13B, CBR4, KHSRP, COX5A, SBF2, KDM3B, CHD6, SPTLC2,
TXNRD1, S100PBP, ELP3, TFPI, SEC23A, ZFHX3, TRAK1, GPRC5A, BNIP2, IGF2BP3, RIOK3, ADCY8, RNF145, PDE3A, CAPZA1, PDE7B, AKT3, ERN1, ARHGAP24, TRIM9, CMIP, SLC25A13, RAPH1, SECISBP2, HDAC4,
ZNF644, MIA3, MYO10, BTBD9, CPT1A, TIAL1, PLA2G4A, SIK3, IGF2BP2, EML4, RALGAPA2, ANKRD27, DCBLD2, PCSK5, CLASP2, PLCB1, ATXN2, SQSTM1, KIF13B, FRMD4A, THSD7A, ATP2A2, ACYP2, CNKSR3, PATJ,
VPS13C, MUC5B, RABGAP1L, GULP1, BCAS3, WASL, STAT3, HSPG2, FAM107B, ATM, PDE10A, NFX1, P4HB, FOSL1, ARHGEF3, GCNT3, MSI2, ENSA, FAM222B, PCNX1, WASHC4, SLC25A43, MTUS1, MBTD1, MEIS2,
SLC25A2, MGLL, SPPL2A, PLS3, ZNF331, PDLIM5, THADA, RBM39, PTGR1, DNM1, XPO5, RPL7, TNFRSF10B, TP63, CAMSAP2, IRS2, STK39, PARD3, GSK3B, DUSP4, TBC1D22A, MFF, TMEM51, ANKIB1, ATP13A3,
R3HDM1, CA12, MEF2A, CACNA1D, PAWR, HADHA, CDC42SE2, ACBD6, TC2N, RRP12, RSBN1L, STAT5B, DOCK1, STX6, ARHGAP26, CNNM2, PROC, ANKRD30A, PCED1B, CYP2S1, ARHGAP12, BTBD7, KANTR, MYH10, NINL,
PTPRJ, SHLD1, LRRFIP2, CHD9, VRK3, C5, UBE2K, FILIP1, MCU, TMC5, AHCYL1, BCL2L1, DNAJC1, STXBP4, MCM9, GNE, SPATS2, AP2S1, LANCL1, RPTOR, TTC17, PPP2CB, PRICKLE2, SYAP1, PSMF1,
DOCK5, YWHAZ, CEACAM6, THRAP3, ABCC1, PHF21A, PBX1, RBFOX3, ZSCAN5A, MPRIP, DDX42, HNRNPC, PTPRA, ERGIC3, GNAQ, KYNU, AHI1, CYP24A1, WDR26, TM4SF20, PARN, MPG, NEO1, HOMER2, CSNK2A2,
FNDC3B, FGFR1, DSTYK, ANK3, ALKBH5, PPIB, EFNA5, CNTNAP3, FAR1, CYB5B, TRPM7, ADAM17, TBX18, CP, KIF13A, PTBP3, TCF12, RDX, NFAT5, LDHA, SP3, RPL18, TTC28, ZMAT4, RNF19A,
GPATCH2, PIAS2, NR4A1, DENND4C, FBXW8, ZSWIM5, NCOR2, SEPTIN6, MDM2, RARRES1, LSM12, UBAP1, INTS10, CDK19, PRKCSH, ZNF518A, CYFIP1, RNF38, ILRUN, LRP6, MAP4K4, CERS6, RAB3GAP2, SMAD6, PLPP2,
SRSF11, FOXK1, SMC5, SLC2A6, CREM, MYO1E, GTF2E2, DDX52, URI1, CAMK1D, TMEM164, ARHGAP42, KMT5B, DNAAF9, SND1, PCNX2, SMC6, ANXA4, SLC23A1, NRG1, DENND5B, TNRC6A, KIFC3, CCDC138, MSH2
